Organism: Homo sapiens
Source: Enrichr library LINCS L1000 Chem Pert
Set type: genes differentially expressed after treatment with a drug or compound
Resource: https://clue.io/

Up-regulated or higher (130):
XAF1, GOLGA8H, COX7A1, ASAH1, AMIGO2, MAFF, BEX4, GNB5, DNAJB2, LBH, CLIC5, FSTL1, SCGB2A1, SLC6A8, TRIM2, ISG20, OAS1, LGALS8, GAS1, THBS2, DEPP1, ATP9A, SULF1, SH3BGRL, EDN1,
PHYH, IFI6, TNFSF10, MX1, RND3, NEBL, TPP1, PDLIM5, GSN, PLCB4, ZC2HC1A, TST, TMC5, HLA-G, PSMB8, IRS2, LY6E, GAS6, CACNA1D, ERBB3, LY75, RAP1GAP, HPGD, EHD3, YPEL5,
IFITM1, DKK3, WWOX, PBXIP1, DDX60, HNMT, ALDH2, RFTN1, RPS6KA1, MYO6, HLA-B, HLA-F, FRY, OPTN, MAF, IKBKB, WDTC1, PAPSS2, CFB, UFM1, SGK1, KDM3A, BHLHE41, IRF7, SPINK1,
SSPN, TFPI2, TRIM22, VEGFA, DOCK9, SLC12A2, VDAC1, MVP, CTSA, INHBA, EFEMP1, SCGB1D2, VIM, DMAC2L, GPNMB, CDK19, RSRP1, ITM2B, DYNLT3, PIK3IP1, TMPRSS3, DAB2, ASPH, CCNG2, PCK1,
PLA1A, ERAP1, KRT23, CD55, SLC1A1, OFD1, MTMR11, LY96, IDS, GALC, IFI44L, CYFIP2, HTATIP2, MAN1A1, ORAI3, ALDH5A1, AKR1C3, MAP3K8, MTSS1, LDOC1, LIMCH1, ARMCX1, GLS, FHL1, WDR45,
TUBA1A, FOXO4, NUPR1, GREM1, CCPG1

Down-regulated or lower (67):
- ANP32E (acidic nuclear phosphoprotein 32 family member E)
- ANPEP (alanyl aminopeptidase, membrane)
- ATF5 (activating transcription factor 5)
- AURKA (aurora kinase A)
- BIRC5 (baculoviral IAP repeat containing 5)
- CCNA2 (cyclin A2)
- CCNB2 (cyclin B2)
- CDC20 (cell division cycle 20)
- CDC42 (cell division cycle 42)
- CDK1 (cyclin dependent kinase 1)
- CDKN3 (cyclin dependent kinase inhibitor 3)
- CENPA (centromere protein A)
- CHEK2 (checkpoint kinase 2)
- CHST15 (carbohydrate sulfotransferase 15)
- CIT (citron rho-interacting serine/threonine kinase)
- COL4A5 (collagen type IV alpha 5 chain)
- COL4A6 (collagen type IV alpha 6 chain)
- COTL1 (coactosin like F-actin binding protein 1)
- CPE (carboxypeptidase E)
- CPVL (carboxypeptidase vitellogenic like)
- CXCL8 (C-X-C motif chemokine ligand 8)
- CXCR4 (C-X-C motif chemokine receptor 4)
- DDX39A (DExD-box helicase 39A)
- DKK1 (dickkopf Wnt signaling pathway inhibitor 1)
- DLGAP5 (DLG associated protein 5)
- DTL (denticleless E3 ubiquitin protein ligase adapter)
- EIF5 (eukaryotic translation initiation factor 5)
- EMC8 (ER membrane protein complex subunit 8)
- EPCAM (epithelial cell adhesion molecule)
- F3 (coagulation factor III, tissue factor)
- FOSL1 (FOS like 1, AP-1 transcription factor subunit)
- GINS2 (GINS complex subunit 2)
- GPM6B (glycoprotein M6B)
- HBB (hemoglobin subunit beta)
- ID1 (inhibitor of DNA binding 1)
- IL1RN (interleukin 1 receptor antagonist)
- ITGB1BP1 (integrin subunit beta 1 binding protein 1)
- KIF20A (kinesin family member 20A)
- LRRC59 (leucine rich repeat containing 59)
- MAL (mal, T cell differentiation protein (MAL blood group))
- NCAPG (non-SMC condensin I complex subunit G)
- NME1 (NME/NM23 nucleoside diphosphate kinase 1)
- NOP16 (NOP16 nucleolar protein)
- NPM3 (nucleophosmin/nucleoplasmin 3)
- NUP98 (nucleoporin 98 and 96 precursor)
- ODC1 (ornithine decarboxylase 1)
- PAICS (phosphoribosylaminoimidazole carboxylase and phosphoribosylaminoimidazolesuccinocarboxamide synthase)
- PAK1IP1 (PAK1 interacting protein 1)
- PBK (PDZ binding kinase)
- PEG10 (paternally expressed 10)
- PHLDA1 (pleckstrin homology like domain family A member 1)
- PLK1 (polo like kinase 1)
- PNN (pinin, desmosome associated protein)
- PNO1 (partner of NOB1 homolog)
- POLE2 (DNA polymerase epsilon 2, accessory subunit)
- PRC1 (protein regulator of cytokinesis 1)
- PTTG1 (PTTG1 regulator of sister chromatid separation, securin)
- RBP1 (retinol binding protein 1)
- RRM2 (ribonucleotide reductase regulatory subunit M2)
- SERTAD2 (SERTA domain containing 2)
- SPEN (spen family transcriptional repressor)
- SRM (spermidine synthase)
- STK10 (serine/threonine kinase 10)
- TIAM1 (TIAM Rac1 associated GEF 1)
- TPX2 (TPX2 microtubule nucleation factor)
- TTK (TTK protein kinase)
- UBE2S (ubiquitin conjugating enzyme E2 S)

Set: LJP005 HT29 24H-NVP-AEW541-0.37
